Set: pyrantel-pamoate
Species: Homo sapiens
Database: Harmonizome dataset LINCS L1000 CMAP Chemical Perturbation Consensus Signatures
Set type: small molecule perturbation
Association: gene-small molecule associations by differential expression of gene following small molecule perturbation
Measurement: gene expression by L1000 assay

Increased expression (35):
TIAM1 FGFR4 TARBP1 PLSCR3 KREMEN2 TOR4A INPP4B CD101 ALPK3 TSPAN4 PIMREG CD96 TAAR3P KSR1 TECTA SGCA TMEM132A PRORP ENTPD2 GSTZ1 RHOBTB1 RIPPLY3 FANCG COTL1 ADGRE2
DRD3 TLR8 ARMCX4 TBXA2R ANAPC15 MYO1C ACTC1 OTUB1 CUTA CD320

Decreased expression (23):
MFSD6, CCN2, SFRP4, CHIC2, FGB, COL10A1, HERC6, SERPINF1, MYD88, PPP1R13B, ATXN3, EXOC7, THBS2, MIA3, EGR2, ITGB1BP1, MYO1D, TRIM33, PTGER4, ARNT, FIP1L1, KDM3A, SIRT3
